Organism: Homo sapiens
Source: Enrichr library LINCS L1000 Chem Pert Consensus Sigs
Set type: genes differentially expressed after treatment with a drug or compound
Resource: https://maayanlab.cloud/sigcom-lincs/#/Download

Up-regulated or higher (247):
A2M, ABCC4, ACSL5, ADGRF5, ADI1, AGR2, AHSP, AKR1C1, AKR1C3, ALAS2, ANKRD27, ANP32B, ANXA4, APOBEC3B, APOD, APOE, AQP1, ARFIP1, ATP6V0A4, BACE2, BRCC3, C1QA, C4BPA, CA12, CA4,
CADPS2, CCL4, CCL5, CCND2, CCNG1, CD14, CD163, CD320, CD40, CDA, CDC34, CEACAM1, CEP57, CHN2, CLCA1, CLTA, CNDP2, COL3A1, COL4A5, COL6A2, COL7A1, COL9A2, CPOX, CRISPLD2, CRK,
CRYL1, CTDSPL, CXCL10, CXCL11, CXCL14, CXCL9, CYP1A1, CYTL1, DCAF10, DCUN1D4, DHDDS, DHRS11, DHRS7, DMXL2, DNAJB6, DNAJC12, DUSP2, DYNLT1, E2F2, EBI3, ECPAS, EEF1A2, EGF, EMX2, EPS8,
ESR1, ETV4, FABP4, FAH, FAM50A, FARP1, FAXDC2, FCGBP, FECH, FEZ2, FHOD1, FNBP1, G0S2, GABRE, GALNT6, GAREM1, GCG, GNE, GOLM1, GREB1, GSTZ1, HBD, HMG20B, HOXD1, HSD17B11,
HSPA8, IARS2, IL17RB, INAVA, INPP4B, INPP5A, IPO13, IRAK3, IRS2, ISYNA1, ITGA3, ITM2A, JCHAIN, KANK1, KANK2, KCTD14, KIF20A, KLK6, KRT14, KRT18, KRT19, KRT8, LAMB3, LAMC2, LAP3,
LGALS1, LPCAT1, LYPD1, MAGEA4, MALL, MAN2A1, MDK, MERTK, MGLL, MICAL2, MMP10, MMS19, MNT, MRPS16, MSH2, MUC16, MUC5B, MYH10, MYLK, NACC2, NFE2L3, NID1, NINJ2, NPTX2, NPY1R,
NR1H3, NR2F2, NSDHL, NVL, NXN, PACSIN2, PAEP, PCNA, PDZK1IP1, PIEZO1, PLAT, PLBD1, PLCXD1, PLEKHM1, PLGRKT, PLIN1, PLIN2, PLTP, POLR1D, POLR2I, POSTN, PPARG, PSMB4, PTCH1, PTEN,
PTPN3, PYGB, QPCT, QPRT, RAMP1, RASA4, RBM3, RBM47, RBPMS, RPIA, RPS6KA2, RREB1, S100P, SAMSN1, SCD, SCGB1D2, SCUBE2, SEMA4C, SERPINA1, SFN, SLC17A9, SLC24A3, SLC34A2, SLC39A8, SLC4A1,
SNTB2, SORBS1, SOWAHC, SPRY1, SSR4, ST18, STIMATE, STK10, STOML2, TBC1D16, TBCB, TBXA2R, TCN1, TCTN3, TFF1, TFF3, TFPI, TFPI2, TGFBRAP1, THG1L, TLR4, TMPRSS2, TNFRSF17, TP53BP2, TRAF5,
TRIM24, TRPM4, TSC22D1, TSPAN4, TST, TXN, TXNDC9, UBL4A, UGT2B17, UNC13B, UXS1, VSIG4, WASHC4, WFDC2, WIPI1, WT1, XK, ZBTB16, ZDHHC14, ZNF185, ZNF423, ZNF589

Down-regulated or lower (247):
ADRB2, HMGCS1, DYNLT3, ZNF264, NSG1, LRRN3, SLC46A3, BEX3, HEBP1, MME, HOXC6, UBQLN2, DAZAP2, LAMA4, TTC17, STC1, RCAN1, SYNE1, NDRG1, SGCE, EIF5, SLC16A2, GREM1, MMP1, DIPK1A,
SLC2A10, MXRA5, GATA6, COBL, OAT, SUPV3L1, MAF, PRR11, GCNT1, CDC20, MTCL1, PEBP1, DNTT, GALNT3, SFRP1, BCL11A, NEBL, ENTPD4, AXL, LMO4, CDH1, COL10A1, CX3CR1, RAB6B, CD1E,
USP7, PI3, BANK1, NDUFC1, CPVL, LIPG, UBE2S, TRIB2, DCN, LRIG1, IGFBP5, ID3, VOPP1, GLIPR1, OFD1, AEBP1, RGCC, TMEM123, ASPN, RAPGEF5, SERHL2, NR3C1, FSTL1, NDFIP1, BRD2,
THY1, VIM, COPS6, MAB21L2, S100A8, COL11A1, ARAP2, MT1E, ENPP2, ZBTB20, SLC39A14, SCML1, SYBU, SCD5, SPP1, CCN1, CLIC3, IFI6, PLA2G2A, PIGB, ABLIM1, GATM, ZFP36L2, PLOD2, TGFBR2,
NUDT11, UAP1, RAPGEF4, COL14A1, ACAA1, TMSB15A, PRKCA, S100A7, NUDT9, ASAP1, MPHOSPH6, TRPS1, SMCO4, ZDHHC6, KRT81, BTG1, EML1, S100A10, COXFA4L2, RGS4, PPARGC1A, SERPINE2, OPN3, HEY1, DPYSL2,
GPR18, SDCBP, GSTA1, AUTS2, GSTA4, KYNU, LEF1, CPQ, VEGFA, CSRP2, NUCKS1, VCAM1, OPHN1, HERC5, S100A6, SLC4A4, LZTFL1, EPHA3, TSC22D2, PRKAR2B, ZNF586, CDH2, FABP7, LDB2, FYB1,
PDGFRA, FBN2, NPIPB3, GPX7, HERC6, ATG3, ITPR3, ENO2, TIMM22, KMO, ADM, NPY, BUB3, IL6, CSGALNACT1, FSD1, FXYD6, NNMT, CDK14, CAMTA1, C1RL, CADM1, PRPH, IFI44L, PNMA2,
CTSB, DPYD, STC2, LXN, GABARAPL1, CXCL8, JUND, ID4, NEFM, F2RL1, MBD2, NUSAP1, NDRG4, HAS2, LDLRAD4, CNPY3, LOX, UBE2E1, GOLGA7, CHI3L2, TCL1A, CHIC2, REEP1, EIF5A, CAPRIN2,
IL1RN, ARHGEF6, CD1B, DDIT3, VPREB3, FGFR4, SERPINB9, PSMB8, SDC2, EFEMP1, KLF2, AQP3, ALCAM, CDC5L, MPPED2, SMARCA1, BACH2, MX1, CHRNA3, GAP43, ASXL2, SPOCK1, VEGFC, ZNF331, LIMCH1,
SC5D, FLRT3, MATN2, PENK, EPCAM, CCNL1, HLA-DMA, ANXA5, FHL1, DKK1, BICC1, CSTA, CYCS, BEX1, GPM6B, CD9, LBH, PCDH9, BLNK, CLU, PBX3, FOXF1

Set: NALOXONAZINE-2HCL
